Gene list: Rimonabant (Hydrochloride)_SW480
Species: Homo sapiens
Database: Harmonizome dataset Tahoe Therapeutics Tahoe 100M Perturbation Atlas
Description: Rimonabant (Hydrochloride) perturbation in SW480 cell line (Tahoe Therapeutics)
Set type: drug perturbation
Association: gene-drug perturbation associations by differential expression of gene following drug perturbation
Measurement: gene expression by RNA-seq

Increased expression (100):
- ETNK1 (ethanolamine kinase 1)
- ROBO2 (roundabout guidance receptor 2)
- DCBLD2 (discoidin, CUB and LCCL domain containing 2)
- OGA (O-GlcNAcase)
- ESYT2 (extended synaptotagmin 2)
- ROBO1 (roundabout guidance receptor 1)
- ANLN (anillin, actin binding protein)
- NKD1 (NKD inhibitor of Wnt signaling pathway 1)
- MYH9 (myosin heavy chain 9)
- ARHGEF12 (Rho guanine nucleotide exchange factor 12)
- DST (dystonin)
- GBE1 (1,4-alpha-glucan branching enzyme 1)
- MGAT5 (alpha-1,6-mannosylglycoprotein 6-beta-N-acetylglucosaminyltransferase)
- FYN (FYN proto-oncogene, Src family tyrosine kinase)
- NAV2 (neuron navigator 2)
- PTPRN2 (protein tyrosine phosphatase receptor type N2)
- BIRC6 (baculoviral IAP repeat containing 6)
- AHNAK (AHNAK nucleoprotein)
- MACF1 (microtubule actin crosslinking factor 1)
- ASAP2 (ArfGAP with SH3 domain, ankyrin repeat and PH domain 2)
- KIZ (kizuna centrosomal protein)
- AFDN (afadin, adherens junction formation factor)
- SBF2 (SET binding factor 2)
- BRWD3 (bromodomain and WD repeat domain containing 3)
- USP34 (ubiquitin specific peptidase 34)
- KMT2C (lysine methyltransferase 2C)
- USP9X (ubiquitin specific peptidase 9 X-linked)
- HDAC4 (histone deacetylase 4)
- UBA6 (ubiquitin like modifier activating enzyme 6)
- NPM1 (nucleophosmin 1)
- RERE (arginine-glutamic acid dipeptide repeats)
- ATXN1 (ataxin 1)
- TNKS (tankyrase)
- HELZ (helicase with zinc finger)
- RUNX1 (RUNX family transcription factor 1)
- ABHD2 (abhydrolase domain containing 2, acylglycerol lipase)
- ARGLU1 (arginine and glutamate rich 1)
- PPFIBP1 (PPFIB scaffold protein 1)
- ANKRD10 (ankyrin repeat domain 10)
- EIF4B (eukaryotic translation initiation factor 4B)
- ITPRID2 (ITPR interacting domain containing 2)
- PDGFA (platelet derived growth factor subunit A)
- MAML2 (mastermind like transcriptional coactivator 2)
- OGT (O-linked N-acetylglucosamine (GlcNAc) transferase)
- KDM3A (lysine demethylase 3A)
- JMJD1C (jumonji domain containing 1C)
- LRCH1 (leucine rich repeats and calponin homology domain containing 1)
- CD46 (CD46 molecule)
- EEF1A1 (eukaryotic translation elongation factor 1 alpha 1)
- LMO7 (LIM domain 7)
- P4HA1 (prolyl 4-hydroxylase subunit alpha 1)
- ZNF292 (zinc finger protein 292)
- DIAPH3 (diaphanous related formin 3)
- ANO6 (anoctamin 6)
- DSPP (dentin sialophosphoprotein)
- NF1 (neurofibromin 1)
- COPA (coat protein complex I subunit alpha)
- WDFY2 (WD repeat and FYVE domain containing 2)
- DSCAM (DS cell adhesion molecule)
- KDM6A (lysine demethylase 6A)
- YEATS2 (YEATS domain containing 2)
- OSBPL3 (oxysterol binding protein like 3)
- TMCC1 (transmembrane and coiled-coil domain family 1)
- HSD17B12 (hydroxysteroid 17-beta dehydrogenase 12)
- CEP95 (centrosomal protein 95)
- SEMA3A (semaphorin 3A)
- TBC1D22A (TBC1 domain family member 22A)
- HSP90B1 (heat shock protein 90 beta family member 1)
- MARCHF6 (membrane associated ring-CH-type finger 6)
- RBM26 (RNA binding motif protein 26)
- PICALM (phosphatidylinositol binding clathrin assembly protein)
- HNRNPA1 (heterogeneous nuclear ribonucleoprotein A1)
- PROX1 (prospero homeobox 1)
- ECT2 (epithelial cell transforming 2)
- ITGA6 (integrin subunit alpha 6)
- CCDC82 (coiled-coil domain containing 82)
- TEAD1 (TEA domain transcription factor 1)
- ZMYM2 (zinc finger MYM-type containing 2)
- UBR5 (ubiquitin protein ligase E3 component n-recognin 5)
- HUWE1 (HECT, UBA and WWE domain containing E3 ubiquitin protein ligase 1)
- AOPEP (aminopeptidase O (putative))
- ZFC3H1 (zinc finger C3H1-type containing)
- CANX (calnexin)
- SUCO (SUN domain containing ossification factor)
- PPP6R3 (protein phosphatase 6 regulatory subunit 3)
- RICTOR (RPTOR independent companion of MTOR complex 2)
- LRBA (LPS responsive beige-like anchor protein)
- CDH13 (cadherin 13)
- ZNF638 (zinc finger protein 638)
- FNIP1 (folliculin interacting protein 1)
- APP (amyloid beta precursor protein)
- CEMIP2 (cell migration inducing hyaluronidase 2)
- MED13 (mediator complex subunit 13)
- CTNND1 (catenin delta 1)
- TRIO (trio Rho guanine nucleotide exchange factor)
- DDX17 (DEAD-box helicase 17)
- NCKAP1 (NCK associated protein 1)
- PUM2 (pumilio RNA binding family member 2)
- RBM39 (RNA binding motif protein 39)
- KANSL1 (KAT8 regulatory NSL complex subunit 1)

Decreased expression (100):
GAPDH HSP90AA1 TMSB10 RPL35A RPS6 TPT1 PTMA RPS19 RPLP1 MT2A FTL RPS8 RPL23 RPLP2 RPL31 RPL37A RPS13 VIM CCND1 RPL26 RPS23 RPL12 EGR1 RPS24 HMGA1
RPS25 RPL19 LOC102724023 RPL11 RPS3 RPL9 RPS21 RPS12 RPS5 RPS14 RPL34 SERPINE1 RPLP0 RPS27A RPL36A RPL32 RPL28 ACTG1 RPL5 RPS11 RPS17 RPL36 RPS29 EIF1 RPS16
RPL35 YWHAB RBP1 PFN1 RACK1 RPL38 S100A10 HSPD1 RPL37 RPS10 RPS15 RPL7A RPL8 EIF5B RPL27A SDK1 TUBA1B POTEF TUBB4B TPI1 CALM1 ATP5F1B ZFP36L1 RPS20 RPL30
HMGB1 CBX3 NSMF SLC25A5 RPS27 PKM RPL18 PSMA7 RPL10A PPDPF YBX1 ENO1 RPL15 FTH1 GNAS PA2G4 VDAC1 CHCHD2 ASTN2 RPL7 RPL27 NOP56 LIMS1 RPS4X B2M
